Organism: Homo sapiens
Source: CM4AI KOLF21J CRISPRi Gene Perturbation Atlas, Harmonizome

Up-regulated genes (323):
ABCC2, ABCC9, ACOX2, ACTL6A, ADAMTS8, ADAMTSL4, ADAP1, ADTRP, AGT, AHSG, AKAP5, AKR1B15, ALG1, ALX1, AMER3, AMHR2, ANKRD62, APOC1, ARHGAP20, ARL2, ARL5C, ARSH, ARX, ASAH2, ASB18,
ASCC1, ASDURF, ATOH1, ATOH8, ATOX1, AZIN2, AZU1, B3GNT3, B4GAT1, BAIAP2L1, BCL3, BCLAF1, BCO2, BRD9, BTN1A1, C11orf86, C17orf107, C19orf67, C1GALT1C1L, C1QL2, C2orf78, C3orf80, CA3, CAMK2A, CARD6,
CATSPER4, CATSPERH, CATSPERZ, CBY3, CCDC17, CCDC90B, CCL27, CCT6A, CD6, CDC23, CES3, CFAP73, CHRD, CLEC19A, CLEC2A, CLEC6A, CLRN1, CLTA, CMTM5, COL12A1, COL15A1, CORIN, CPB2, CPLANE2, CRH,
CRLF2, CRX, CRYGS, CST1, CYBB, CYP3A43, CYSTM1, DEGS2, DENND2C, DES, DIP2A, DMAC1, DORIP1, DPM1, DRC3, DRC7, DRD3, DUSP26, EBF2, EFCAB8, EGFL6, EIF4E, ELP6, EPCAM, EPS15L1,
ESR1, F10, FAM216B, FASTKD4, FIBIN, FLAD1, FLT3LG, FMO1, FZD1, GAGE10, GCC1, GDNF, GIPC3, GNAT2, GNG14, GOLGA6A, GOLGA6B, GOLGA8H, GPAT2, GPR26, GPR63, GPR83, GREM1, GREM2, GRIN1,
GRK7, GSTM4, HADH, HAGH, HCRT, HEY1, HHAT, HID1, HK3, HRH1, HSPA1L, ICAM3, IDUA, IFNAR1, IGDCC3, IGSF6, IL1R1, IL4I1, INVS, IQCC, ITPRID1, KCNAB3, KDM6B, KISS1, KLHL1,
KLHL35, KLK6, KRT10, KRT3, KRTAP10-2, KY, LMO1, LMOD3, LMX1B, LOC124900192, LOC124902436, LRRC24, LRRC3B, LTB, LYPD5, MAGEB3, MCF2L2, MISP3, MMEL1, MOCS2, MOGAT3, MR1, MSR1, MSX1, MT1M,
MTARC1, MYEOV, MYH7B, MYOT, NACA2, NATD1, NCR3LG1, NDNF, NDRG1, NEURL1, NFX1, NFYB, NHERF4, NIBAN3, NMBR, NOSIP, NOX1, NPAP1, NPIPB7, NPPA, NPPC, NPY5R, NR0B1, NRDE2, NRSN1,
NUDT8, NUTM2E, OC90, OLFML1, OLIG3, OPTC, OR14A16, OR2A5, OTP, PABPC1L2A, PADI1, PADI4, PBXIP1, PCDHGA9, PFN4, PGAP3, PHOSPHO1, PHYHIPL, PIGZ, PKDREJ, PLA2G2C, PNMA5, PNMA6F, PPP1R3C, PRELP,
PROB1, PRPH, PRR35, PRSS21, PRSS55, PTCRA, RAB11FIP1, RAB13, RAD51AP2, RAX, RBP7, REELD1, RELA, RGPD1, RNF139, RP1, RPL8, RPS13, RSPO3, SAMD11, SAR1B, SCRT2, SDR9C7, SETD6, SFTA2,
SH2D4B, SIM2, SIRT2, SIX6, SLA, SLC10A1, SLC15A5, SLC23A3, SLC24A4, SLC44A2, SLC5A7, SLC5A8, SMCO3, SMIM35, SNX31, SOX30, SP4, SPATA45, SPATA9, SPDYE11, SPEN, SPHKAP, SPINK4, SPMAP1, SPMIP10,
SPOCK2, SRRD, SSTR3, STARD5, STAT4, STEAP4, SULF2, SUN5, SWSAP1, SYPL1, SYTL3, TAFA3, TBC1D3L, TBX15, TBX19, TDO2, TEX22, TGM7, TMA7B, TMEM238L, TMEM41A, TMEM79, TMIGD3, TMPRSS11D, TNIP3,
TNN, TOB2, TOMM22, TREML1, TRIM5, UCP3, UPK3A, UQCC6, UTS2B, VAV1, VEGFB, VWDE, WFDC1, WNT16, XAF1, YWHAB, ZC4H2, ZFP3, ZNF404, ZNF695, ZNF772, ZNF804B, ZNF850

Silenced gene: GADD45G
